CRCGN015_MCF10A_48H:G13
Homo sapiens, Harmonizome dataset Carcinogenome Chemical Perturbation Carcinogenicity Signatures

tanespimycin 10.0 um perturbation at 48 h in MCF10A (Carcinogenome)

Set type: small molecule perturbation
Association: gene-small molecule perturbation associations by differential expression of gene following small molecule perturbation
Measurement: gene expression by L1000 assay

Increased expression (1000):
WIF1, NUCB2, GPR162, GIT1, FKBP6, TFAP4, TCF15, MAGEL2, NGFR, PROS1, ERCC3, FUZ, ZNF26, SCN4A, PICK1, ACVR2B, NOX5, ELAVL3, PRSS23, HTR6, GUSB, GATA3, CUL7, ZNF446, CCDC86,
EVX1, CCDC9, ABHD6, WRNIP1, SNAPC2, LHB, CYP2A13, FBXO31, CCDC71, INHBC, GALNS, POU4F2, FABP2, SHPK, CALCOCO1, WSCD1, B3GAT1, KIAA0513, HMX1, TNFRSF13B, COLEC10, GFER, MSANTD2, CNPY4, MPPED1,
VPS11, CNMD, KLHDC2, KEAP1, ARID5A, ABCB9, QPRT, MOSPD3, ROM1, NHLH1, HSF4, GJC2, CLSTN3, BBC3, MAPK8IP2, P4HTM, PHF1, PROZ, CLBA1, SDK2, CPLX3, ZNF175, FAM117A, TPPP, CYP11B2,
GSTA3, MTCH1, ADAM30, IL1RAPL1, ZBTB22, ADGRD2, SLC9A5, ZNRF2, RTN3, ABCC5, PAMR1, MAT1A, SLC30A3, TLE6, KIFC3, HUNK, PDGFRL, ZNF574, GPR45, CRYGB, KLRD1, SYP, ZNF646, CYP2A6, RDH16,
WHRN, PCDHGA10, LDAF1, SLC15A3, ARAP1, TBX4, RNF122, CPSF4, AIPL1, ARVCF, FBLN2, APBB1, UPK3B, KIAA1614, RBM12B, TMEM212, PTPRD, USP19, GRM6, PLAG1, ZNF358, SAMSN1, SHC2, NMBR, ACAD10,
DRC3, COL11A2, PTGDR, KLRF1, CNPY3, HAND2, ART4, PACSIN1, FOXO4, KLHDC3, PTP4A3, TRPV5, BSCL2, SCUBE2, CD160, HOXB3, NXF3, CLCN1, ZNF444, ZNF212, MATK, TRIM11, SQSTM1, FAM110D, STAT2,
EFNB3, SLC12A9, GRN, CDK20, TNN, CFB, BRS3, TJAP1, PLA2G15, GPR63, TSPYL2, PRKRIP1, TRAPPC14, CYP7B1, CLN3, KIR3DL3, APOBEC3G, CCDC28A, SETD1A, CETN1, SEMA6B, PWWP3A, VPS37C, VEGFD, ARMCX5-GPRASP2,
HOXA4, NXPH4, BPNT1, RAB36, SNTG1, OR1G1, ISYNA1, SLC2A10, POMC, UCP2, TBX21, PLA2G4C, ADAM21, NYX, PNMA3, SIK2, HOXA3, KCNA4, FAM110A, SAP130, OSGIN1, LGI2, ZNF506, HAO1, MOCS1,
MYOG, ETV7, MYO1F, MS4A5, KRT33B, KCND2, FCER1G, EEF1AKMT4-ECE2, NXPH3, SYN2, ADCYAP1R1, ZNF507, DLK1, TSHB, DYNC2H1, VWA5A, PLEK, CD300A, UPK1A, FUT5, SALL2, MAGEA8, CCDC33, SLC22A17, ELAPOR1,
IQSEC2, DNAI4, SEMA7A, TRPV6, GHR, CUTA, CELA2B, CCL16, ARHGAP33, CHST4, PSME3IP1, TTPA, OR10H3, CTF1, GRM5, CCL4, PTPRN, RTL8A, HBA1, PRH1-TAS2R14, NCR3, VAC14, EMC3, OTOR, SGCG,
NRSN2, GIPR, PKDREJ, TAS2R8, FSHB, RNASET2, HMGXB3, GNB3, OR7A17, NFKBIL1, TAS2R13, A2M, TAAR2, SPATA6L, OR5I1, UGT2A1, WDR46, RORC, CLDN6, CELF3, CNNM2, S1PR5, SGF29, SORCS3, THBS3,
N4BP3, TRMT61A, CCDC81, SLC7A10, CATSPERH, CHST1, RBM4B, TRIM45, ZPBP, CAPN9, KRT32, LRRC41, PON1, GJA4, TTC17, ARHGAP22, SV2A, CHPF, CFHR5, PCDHGB5, CCL22, HSD17B14, CALHM2, ENTPD1, MED9,
TBC1D15, ADAM2, AQP9, KLHDC10, WBP2, SLC10A1, GFM1, CCDC169-SOHLH2, REM1, IL20RA, KRTAP5-3, PLA2G7, IFNW1, RRH, IL11, MAP6D1, F9, CLEC4M, UGT2B10, ANGPTL2, NR0B1, OR7C2, TOPBP1, GRK1, ACKR5,
USP53, CACNA1B, BTK, ZSWIM8, SRCAP, ZNF423, SLC6A5, TMEM8B, EIF2AK3, UNC13A, SLC44A1, NISCH, CYP26A1, APOL1, RCE1, KCNV1, ZNF222, ADCYAP1, AUTS2, ZBBX, WIPI2, EGFL6, IQCC, RARG, ATG16L1,
PYHIN1, IL23A, CHST8, TNFAIP6, GPRIN2, GPR137, CD8A, STXBP5L, MNDA, KCTD17, FGR, VSX1, DNAI1, AGTR2, PDE1B, SERPINA10, UNC5C, AGK, SCPEP1, EFEMP2, FASLG, NPRL2, EHMT2, RING1, OR12D2,
RADX, ARHGEF9, TTC38, TRPM2, ENTPD2, TBC1D17, MPP2, MKS1, GPR25, EFCAB6, CAND2, SLC1A6, GBA1, TAS2R16, YPEL1, SMOX, NPFFR1, HNF4G, DAGLA, AGBL2, TAF1C, PDXDC1, ACSM5, DDX43, CHD9NB,
SLC8A2, AMPH, N4BP2L1, ABCB11, DLEC1, ALK, ZNF197, TNF, APOD, HTR1E, TYROBP, RRP9, ARMC9, CDK5, ASIC2, ZMIZ2, CFAP69, SPATA17, GNL1, ACR, ATF7IP2, TAF5, AMN, HRH4, SOX3,
AMPD2, PLPP3, SEC14L5, COPG1, ZNF205, SHC3, DOCK3, SUGP1, TRIM24, NT5M, NHERF4, KIR2DS4, ADGRL1, CERK, RAB15, KCNJ5, FAM174B, FLRT1, EXOC6B, PRUNE2, CYB5R5, ONECUT1, OR7E24, SAMD14, PAOX,
CPNE6, IP6K1, PARD6A, GAL3ST4, EBI3, PREX2, POFUT2, CAB39L, SLC7A8, BBS9, DNAH7, ACVR2A, SLC38A4, SART1, CNKSR3, LPA, FPR3, KIAA0319, CYP2A7, PTPRS, HPS1, TNNC2, RGS6, PRKCG, GPR132,
QPCTL, CTSK, LRRTM2, FBXL12, IL36A, ARHGDIG, STON1-GTF2A1L, PHLDB1, EPPIN, PADI2, FCGR2B, BANP, ZW10, TMEM254, ARHGAP9, CYB5R2, GPR19, TMEM94, AMT, HINFP, SCN11A, KCNN3, TRIM66, CTAGE1, MAGEC1,
TLN2, KCNJ6, ANXA6, PNKP, AGAP2, VRTN, VPS41, TUBA8, MMP27, ZBTB44, CARD14, NR6A1, SERPIND1, SALL1, ITIH1, ADH1A, ZNF787, MMAB, KCNMB4, ALX3, ZNF514, GNAT1, FICD, SOX5, PLGLB2,
THRB, SEMA5A, DIAPH3, GLI1, OR3A3, NCR2, ZNF701, CES3, CORO7-PAM16, CCR1, CRYM, SLC6A1, ANKS1B, SPIN2A, ASIC4, NCAM2, PF4V1, SCG2, GPR21, BICRAL, FMO3, CYP2C8, TREM2, PTN, TRPA1,
ACTMAP, MOGAT3, RASA4B, EMC10, ARPIN-AP3S2, MYO15A, CD101, NFATC4, ANKRD34C, SLC6A2, INSL5, SASH1, ACADVL, ST8SIA5, CARD9, UBQLN3, SIRT2, SLCO1A2, IL22, MROH9, P4HA1, ARMCX1, DENND2A, NANOS1, APMAP,
RNASE6, GNRHR, PDE4A, VPS50, FAM90A1, EPHX1, SCN1B, A4GALT, ZFPM2, GOLGA6B, LZTR1, MYF5, G6PC2, ADAMTSL4, ZNF345, TMEM121, SEPTIN4, CHRD, MS4A2, PLPPR2, OR1E2, ATP8B3, MEF2D, ABL1, SLC2A4,
FCGRT, MLYCD, MMP3, NCKAP1L, CDH20, TFR2, CFHR2, PPP1R9A, BCL2L14, ZNF157, DNAH3, DPF2, ZNF606, CYP3A4, MRM1, KIR3DL2, CRYBB1, CCDC28B, HAP1, MBTPS1, REC8, LY6G6F-LY6G6D, GZMB, CACNA1C, CSF2RA,
DAB2, LAMP3, KCTD2, GID4, PCDHB1, ADGB, SLC49A3, BHLHE41, LOC100996750, ADAM18, PIGL, ZNF74, PCCA, EDA, ADGRB2, GPATCH3, CD86, IL7, HRK, C1QL1, PRKACG, SULT2A1, GHRHR, SGPP2, RTL8C,
CCR2, VASH1, MCF2L2, FBXO22, KCNS3, ZNF813, TBKBP1, SLC24A4, PLTP, PGK2, ART3, SEMA6C, NGF, REEP2, MSI1, CYP2C19, IL12B, OR1F1, ARHGEF7, MYO16, OLFML2A, DNAH17, NAGLU, LEFTY1, IL25,
VTCN1, PIBF1, VAV3, NAA40, ABCG4, CYBB, RAVER2, IFNA16, PPFIA3, LFNG, CCDC106, PDE6A, KIR3DL1, LOC124900388, TAS2R9, B3GALT1, TEAD3, SEMA6D, PITX3, SAFB2, TSNAXIP1, KATNB1, ATAT1, CACNG2, RFX3,
AP5Z1, ELMO1, GPR50, CX3CR1, TSHZ2, DNAH9, CCR9, STC1, PPIB, RPRM, SMPD4, HOXA2, IL7R, ELAVL4, KCNJ4, SRD5A2, GP6, SHCBP1L, PRDM14, MIER2, HIF3A, GH2, RNF128, TEX11, GABARAPL1,
MAGEH1, CLXN, KLRC3, SAGE1, KIR2DS2, IGFALS, DNAJC17, C8A, BSN, PPFIA4, TRO, NALF1, TRIM62, NPHP1, GNA14, ZNF473, DYSF, PCDHB8, HID1, ZNG1A, EIF2AK1, SNPH, PDZD7, ASCL3, DNAAF1,
C5AR1, ANKMY1, NPFF, SHANK1, CCDC144A, RNF25, ZC4H2, EGFL7, NTRK2, SOX10, LINC02210-CRHR1, RASAL1, HRH3, FSCN3, SYT5, MYL10, WNT10B, NTN3, RAB33A, IL24, SEPTIN5, CFAP410, CYP1A2, CAPN6, ANKRD7,
CCDC82, NIBAN1, WNT6, DNAI7, DDR2, ZNF12, SACK1E, GRIA1, ANKMY2, ADAM29, DMPK, C4BPA, CCL15, BRD9, ADAP2, ERBB4, ACTN2, CNGB1, COLQ, KLK15, GPLD1, MYL6B, CHI3L1, TERT, GRTP1,
SHFL, TRMT9B, TBX6, TLL2, MTSS2, THOC6, CYP27A1, AMOT, NPHP4, GHRH, CRISP3, TRIM49B, ATP6V1G2, CNTNAP3B, CORO1A, USB1, HOXC5, ADAMTS7, PIP5K1C, ABHD8, OR10J1, CD80, ITGA2B, HILPDA, NR5A1,
TRIM49D2, TBX19, LBP, ADORA1, LYPD1, SIRT1, GBX1, ZNF835, MYRIP, STARD8, BAIAP3, GLYAT, LTK, IL12RB2, NPTX2, SPON2, DNAH6, POU2F3, KLRG1, LIN7B, RCBTB2, RANBP3, CYP2C9, ZBTB3, MAD2L1BP,
PAX7, CDK3, TULP2, OR12D3, CT55, CSPP1, RIMS1, TAS2R4, DOC2A, TRAPPC6A, S1PR2, MAGEB3, CBX7, PIWIL1, CABP5, APOF, CDH9, CNIH3, OVOL3, ZMIZ1, NPPA, SPHK2, TF, TSPOAP1, PILRA,
LGALS9C, ASCL2, CEP162, ACTN3, BEX2, KCNJ2, MTUS2, EML1, ORAI3, FLNC, MUC3B, SPANXB1, ZNF234, FOXJ1, CES1, SIX6, CSH2, PLPPR4, INTS3, BCO1, PGM5, WDR19, NT5DC3, B3GALT4, DPT,
AZGP1, DLX5, IDO1, IFNA7, LRRC32, DPF1, ABCA2, CRELD1, SYCP1, NPY4R2, POU6F1, IFT27, ACTL8, UGT2B4, DVL2, CTSF, IFFO1, GRM7, BCL9, PPP4R3B, SBDS, WASHC5, CRX, ABI3BP, OXCT2,
SLCO4C1, SHOX2, SCGB2A2, STC2, RGSL1, ARL4D, KCND1, STYK1, AGPAT4, MAGEF1, HEXA, GRAP2, SPAM1, PIK3R2, GLI2, CELSR2, ZSCAN2, IRF3, HOXA5, EXOC3, KERA, NSUN7, TAS2R7, CLIC2, SLC18A1,
RNF17, KRT83, PAH, PLXND1, LGALS13, GTPBP10, PLIN2, IMPG2, KCNB1, KRT19, C1S, IFNA10, IRF9, LLGL1, ACAN, MMP26, COPS7B, ZMYM3, FPR2, CITED1, CAMK1, LGMN, SYNPO2, KDM8, ZNF536,
BARX1, PEX5L, ADCY10, PLCB2, CPNE7, IQSEC1, RHAG, SNTA1, SEMG1, GPRC5D, GPRC5B, MRPL37, MEOX1, ACSM3, LOC124907012, OPRK1, APOC2, RHBDL1, TNFSF11, PHF8, PI4KA, CNKSR2, BAZ1B, OTUB1, GDPD5

Decreased expression (1000):
ANXA3, MSMO1, RGS2, OAT, ACOT9, MYC, HSPB1, ELOVL6, TUBB6, KRT14, PPID, GTF2A2, CAP1, FGFBP1, PYGL, XPNPEP1, RPRD1A, MST1R, ACTR10, ZDHHC6, ABCE1, DCK, MVP, PCNA, ORMDL2,
DCTD, MTPAP, ASCC3, FSTL3, IL18, HACD3, TXNDC9, BCAP29, SLC25A46, VDAC1, GFUS, JPT1, CLTB, CDC123, CRK, YME1L1, MICA, CALM2, BAG3, HEATR1, LGALSL, PPIC, CEBPZ, CNN2, YWHAB,
COMMD8, AGMAT, ENOPH1, WDR43, CLIC4, CCNA2, ITGA6, PFKP, BZW1, IARS2, MEX3C, CAPZA1, LINC02762, WDR1, IDI1, UBE2D3, ABI1, OGFOD1, FLNA, NHP2, RDH11, PPP2CA, TGFBR2, HNRNPF, TMEM33,
AKAP11, DHTKD1, MPZL1, STOM, CLOCK, ARPP19, SHOC2, CDC20, FERMT1, KRT6A, ATP5F1A, S100A2, TIGAR, MELK, S100A8, G3BP1, LAMC2, EIF4E, HACD2, SERPINB8, SLIRP, LOC124905557, SPRR1B, LARP1, SMAD2,
SRSF3, RAB4A, LDHD, SET, CMPK1, PALS1, PHACTR4, EXOC5, SKP1, MEMO1, CSNK1A1, KMT5A, HARS1, ATP5F1C, POP5, KIF14, C1QBP, METTL8, RB1, UBE2N, CDA, PLIN3, RXYLT1, PCDHB11, SLC25A3,
NDUFB6, ACTG1, MRPS7, EIF3I, PIGH, PPP1R8, COQ2, SERPINB1, CD24, PSMD10, MIS12, PIGF, SPPL2A, FHL2, SIGMAR1, SOX15, OXSM, TARS1, ADH5, TARBP1, FASTKD3, ZMYND11, MCUR1, COPS4, PLEK2,
TMEM168, F2RL1, SERPINE2, CCT4, MRPL33, SRMS, PRELID3B, UBE2E1, SLC6A15, MRPL42, AKT1, OXCT1, KIN, KRT81, RUVBL1, CAB39, TNIP1, DCAF10, PSMG1, CD58, STAP2, CNOT8, MRPL39, TPM4, COMMD10,
MTIF2, ZNF281, MCM10, ESD, GMFB, TMEM185B, EMC6, MRPL58, BICD2, TSPAN3, RPP25, BCAR3, LYRM2, H1-10, CDC25B, HSP90AA1, WAC, TOR1AIP1, PSME3, SAR1B, NDUFAF1, THAP1, NDUFB3, PRMT5, FTSJ1,
POTEF, CAPZB, NOLC1, EAPP, ASDURF, S100A10, NOC3L, LOC128966597, LCMT2, TMOD3, UBE2A, FKBP3, GGNBP2, YIPF5, RPS6KA3, TNFRSF12A, UQCRFS1, UQCRC2, CDC42SE1, IFRD2, SCYL2, PTGES, SGCB, SOCS6, SPDL1,
PDSS1, ACY1, PLEKHA1, IARS1, ACTR2, ALDH1A3, TMSB10, SYNGAP1, BFAR, CCNI, DDIT4, ADI1, EIF2S1, SEC23A, DMAC2L, DAZAP1, PPCS, AVPI1, NUP37, ATP5PO, MOCS2, RWDD2B, LIN7C, RALB, KCTD3,
PNPO, DLST, KIF20A, PDCD10, TSPYL1, TMEM267, RPP40, ARPC5, REEP5, MRPL3, BOP1, NDC1, DCBLD2, SNRPG, CHMP7, YIF1A, SNX24, CDC23, SPTLC1, CAPRIN1, TMX1, BCL10, UTP11, SYPL1, STAMBP,
S100A9, WDR12, XRCC5, POMK, SH3D19, NSA2, GMPPB, FAM114A2, NDFIP1, PNO1, MAP7D1, GJB5, RIOX2, LANCL1, EHBP1, SERBP1, UBE2NL, SUB1, CDK6, IER2, PPA2, RTCB, ADRB2, FRS2, NAA35,
PHLDA2, COL17A1, ZMAT3, AIMP1, NPR2, LSM1, SLC35F2, PFDN1, SLC30A9, RAP1GDS1, IPO7, ADPRM, TACC3, GRSF1, FER, RPL36, ANTKMT, GDI2, CNIH1, RNF170, LRBA, SRP72, UCKL1, RNF38, COX5A,
UBA3, C1GALT1, CEBPG, HNRNPAB, PRPS2, G3BP2, LARP7, HINT1, ITGB6, PCMT1, BHLHE40, WSB2, RNF14, CSE1L, DNAJB1, ALDH9A1, NETO2, FGD6, MCL1, GRPEL1, MAK16, HMOX2, MAPRE1, TMSB4X, MAPK9,
LAMB3, NCOA4, HSD17B10, KRT10, UPF2, AKIRIN1, TIMM9, SKIC8, EZH2, RHOA, CRLF3, SMTN, FKBP14, LYPLA1, SLC7A6, PAQR3, HSD17B12, CTPS1, POLR2K, PTGES3, RHOC, CORO1C, RMDN1, NELFB, ACSL3,
SLC44A4, TRAPPC3, PLGRKT, TIMM13, LAMTOR3, DHX29, FAM20B, FASTKD5, ZWILCH, ASAP1, PITRM1, TMEM50B, EGFR, GART, KLF7, ITGAE, DIAPH1, LOC128125822, PRR15L, KIF2C, SLC25A5, CAVIN2, MFAP3, ZBTB35, COMMD3,
MTDH, PRPF4, ACTN1, AK4, ATP6V1G1, EIF4G1, BNIP2, PIK3R4, UBAP1, ACTN4, GMDS, STAT3, NDUFS4, KRT16, PAQR4, BCLAF1, GPSM2, RBMS1, VPS28, SNRPE, RAN, STOML2, DNM1L, GJB3, SNX7,
HIGD1A, MAPKAPK2, BST2, MAT2B, CMC2, PHC2, RPS26, SMYD2, RAI1, SH3BGRL3, GTF2H5, PPIP5K2, TSPO, LDLR, MRPL12, UEVLD, SPRR1A, LIMA1, YTHDF2, MYZAP, PKP3, ELOVL1, GPN3, DSG3, SGPP1,
XPO1, S100A14, RETSAT, CDKN3, HSPE1, RFK, YTHDF1, SRSF2, CCDC6, TMED7, COQ3, PURA, PSMA4, UROS, UBC, TTPAL, VAMP3, H2AZ1, HMMR, ANP32E, KCTD9, GLTP, GOLM1, IKZF5, BLVRA,
EPRS1, TMEM14A, CARM1, UBE2G2, NAA10, CAAP1, MPC1, CYP51A1, CCND1, B3GNT2, GET3, IVL, PRKAA1, MED7, SNRPD3, ZNF207, NDUFB1, PSMA3, DTL, RLIG1, CHPT1, HADHA, NLRP2B, POLA1, PDCD6IP,
OSMR, ISG20L2, SRSF10, MICALL1, CNRIP1, RHCG, MTX2, AKTIP, USP21, CYCS, HSPD1, RBFA, NEDD4, HPS6, MRTO4, APEH, MAD2L1, CASP7, COX6B1, MRPS16, F3, PLK1, ID3, CPAP, RPP38,
RBBP7, HNRNPK, ANKRD40, DLGAP5, CDC73, GUF1, PBK, DNTTIP2, SERPINB6, RSAD1, SKIC3, ZMPSTE24, TCOF1, MICU2, PPP3CA, FLNB, GEMIN2, CDK2, ERH, RPL17-C18orf32, MARCHF7, ZBTB11, CCT7, NAA15, CDCA3,
CTNNB1, SMARCA5, PCLAF, PFAS, GNAI3, SPOP, CASP6, IDH3A, APPL2, CD151, MRPS15, TIMM17A, PRDX1, PARP4, FXYD5, HACD1, TAGLN2, MKKS, PPP1CB, DCTN4, SLC41A3, RFX5, TRIM28, TCP1, GIN1,
VANGL1, SSBP1, NUBPL, SDHB, UBE2K, SRPRB, NUCKS1, ICE2, ACTR3, HDGFL3, FDFT1, NDRG3, LSM7, LGR4, ANKFY1, ANO10, CSK, LAMTOR5, PLPBP, NHERF1, CHUK, MAGT1, SELENOT, RNF103-CHMP3, PIGO,
PPP2R2A, EXD2, SACS, SNRPB2, LYRM4, LIPG, TMA7, TMEM184C, VAPA, EI24, STN1, DDTL, CLK4, MRPS2, NOP16, UCHL5, URI1, RNASEH2A, GDE1, CD46, CEP55, CCT3, CCT5, CARMIL1, PDS5A,
OSBPL8, COMMD3-BMI1, S100A3, NEK7, MID1IP1, PLEC, POLE2, NDUFC1, TAF7, SLC27A2, ATP13A2, SUMF2, GNAQ, CALM1, TSEN2, MGST2, NPDC1, DDX46, GOLT1B, PSMB2, ERGIC2, ATP5PD, DDHD2, TWF1, SREBF1,
CASZ1, VIL1, FBXO3, DNAJC1, THBS1, CDK7, SNRPD2, IMPA1, NME2, TRAPPC8, RPL26L1, EPB41L4B, EDF1, VAMP8, ANXA7, LBR, GPR87, RANBP9, GPD2, TNFAIP8, SERINC1, NT5C, TMBIM4, HSPA4L, NMD3,
UBA1, MAT2A, FKBP5, PALLD, SSR3, JPT2, SLC35D2, PTPN11, NOL7, WWTR1, PIGP, SMPDL3A, ABCF3, IL6ST, MAPKAP1, DARS2, RBM3, RAB11A, ANP32B, IDE, P2RY2, ATP5PB, DHFR, ADGRE5, VPS4B,
PAGR1, CTPS2, SPRR2B, GPHN, ETHE1, SRSF6, DIMT1, ERAP2, ZNF189, TPX2, UBXN8, YWHAZ, ANAPC10, SMC4, AAR2, PEX11B, ITCH, ERLIN1, NUDT6, PRPF18, C1GALT1C1, RPS29, IRX4, TFB2M, TTC1,
MRPS27, UQCR10, PPP6C, AGPAT5, APOO, NCBP2, EFEMP1, CYP20A1, COX7B, POLD4, ENTR1, ACOT7, KIF5B, MAP4K4, SSR1, GLIPR1, NOP56, CHMP1B, UNC13B, ASB7, CHMP2B, EBNA1BP2, HLA-DRB4, ATP5F1B, POLE3,
PRMT3, GYG1, RPL35, UQCRQ, YRDC, COX10, WASF2, TNFRSF14, DONSON, CTSC, PPRC1, LYRM1, IBTK, MAPK1, KIF23, VRK1, ARHGAP12, EIF4B, PTK6, AHNAK2, TM7SF3, CHRNB1, HP1BP3, RBBP4, FASN,
CS, PRSS3, GTF3C4, HNRNPDL, DSTN, MED28, INTS12, MSN, NOL8, GRHPR, DYNLT3, CCDC59, NDUFS1, SYNCRIP, MYCBP, PANK3, TIMM23, CSNK1G3, LAD1, RTRAF, PTPN13, ARMC1, CHEK2, PAICS, EIF5B,
ANXA5, CHIC2, ADAM15, LRRFIP1, RALA, HPS5, CRCT1, CAPN7, PCMTD2, NFKB1, ARPC2, RCOR1, TMEM126B, RPS6KC1, EML4, RPS5, GOLGA7, RAD23B, ZDHHC24, DBR1, SLC22A5, CSTA, RANBP2, TIPIN, MINDY3,
SELENOW, GOLT1A, JADE1, VBP1, FAM171A1, TRAM1, KPNA6, UBP1, UBE2D1, DCLRE1A, HPRT1, ZFYVE21, FABP5, SPCS3, SLC15A2, ACTR1A, YTHDC2, ELL2, ANXA2, MFAP1, ENDOD1, EXOSC9, SMAGP, MTG1, NIP7,
MBIP, AK2, LSM3, KRT17, CISD1, ATAD2, CCT6A, SLC52A2, COX7C, BPNT2, PLA2G2D, YAF2, CDK1, SNX2, AZIN2, MRFAP1L1, ATF6, IL32, DAAM1, RMND1, EGR1, SLC25A24, DCLRE1C, TUBGCP5, BECN1,
ARSJ, PCBP1, ZNHIT3, LEPROTL1, AP1AR, TJP1, TEFM, NNT, CRYL1, CHMP6, CLIP1, CPNE3, SPCS1, SH3TC1, SZRD1, MTARC2, NPM1, TAF9B, PYROXD1, SUCLA2, MOAP1, DNAJC9, RPL30, YY1, NFATC2IP,
SRBD1, DSG2, MINDY2, HAPSTR1, BMAL1, UTP3, NABP2, GNA13, RPS8, CLN5, TMCO1, ALG8, RRS1, STAM, COLGALT1, ERBIN, PLK2, TNFRSF10B, BNC1, PALM2AKAP2, RCAN2, CLTA, BCS1L, UTP6, DHX15,
HEBP1, CSTF3, MIS18A, GCH1, EPPK1, UQCR11, KRT6B, KPNB1, RABGGTA, ATP5PF, HNRNPR, SON, SERTAD2, ENDOG, STK17A, CENPX, NEDD8, CEBPA, SREK1, COMMD1, MTREX, LDHA, RYK, TRAPPC4, ECHDC1,
PI3, GEMIN6, UBA2, MRPL35, DHRS7, KRR1, SLTM, DDX5, ANKLE2, RPL39, TLE3, SNUPN, MT2A, LYSET, INPP5F, NCLN, TOPORS, INPP5A, DNAJA1, FOXD1, FLT3, RARS1, ZNF185, AMMECR1, TP53RK,
PRSS2, UBE2B, ETF1, TSNAX, GATB, CNOT9, SIX1, PTBP3, YAP1, EMC8, DMXL1, CAPNS1, CENPA, B2M, IL22RA1, GCSH, IGFBP6, AIMP2, PA2G4, ACLY, RCHY1, SLC25A32, UCK2, SF3A1, ARHGAP4
